Organism: Homo sapiens
Source: Harmonizome dataset LINCS L1000 CMAP Signatures of Differentially Expressed Genes for Small Molecules
Set type: small molecule perturbation
Association: gene-small molecule associations by differential expression of gene following small molecule perturbation
Measurement: gene expression by L1000 assay

Increased expression (63):
1060P11.3 ADM ADORA2B ALDOC ANGPTL4 ASNS BBOX1 BNIP3 BNIP3L CD163 CD200 CD47 CEP15 CHI3L1 CKB DDIT4 DEPP1 EGLN3 EMP1 ENO1 ENO2 FABP7 FBXL12 GLUL GNA15
HILPDA HK2 HMOX1 HPGD INSIG2 KDM3A KIAA0753 LOX ME1 ME2 MXI1 NPTX2 P4HA1 PFKFB3 PFKP PGK1 PKM PLOD2 PLTP PNMA2 PTN RIMS3 RIOK3 RND3 S100A8
SERPINE1 SLC16A3 SLC2A5 SLC6A8 SPAG4 TCF4 TMEM158 TMEM45A UCHL1 VEGFA VLDLR VSIG4 YBX3

Decreased expression (33):
- CDH1 (cadherin 1)
- IL17RB (interleukin 17 receptor B)
- ICAM2 (intercellular adhesion molecule 2)
- STAT1 (signal transducer and activator of transcription 1)
- MGAM (maltase-glucoamylase)
- GREM1 (gremlin 1, DAN family BMP antagonist)
- KIF14 (kinesin family member 14)
- CPS1 (carbamoyl-phosphate synthase 1)
- TBC1D4 (TBC1 domain family member 4)
- BASP1 (brain abundant membrane attached signal protein 1)
- TSPYL5 (TSPY like 5)
- ACTA2 (actin alpha 2, smooth muscle)
- CPB1 (carboxypeptidase B1)
- HEG1 (heart development protein with EGF like domains 1)
- MAP4K4 (mitogen-activated protein kinase kinase kinase kinase 4)
- CYBA (cytochrome b-245 alpha chain)
- CXCL12 (C-X-C motif chemokine ligand 12)
- PDLIM1 (PDZ and LIM domain 1)
- H2AZ2 (H2A.Z variant histone 2)
- PLA1A (phospholipase A1 member A)
- SRGN (serglycin)
- PDZD8 (PDZ domain containing 8)
- PPIH (peptidylprolyl isomerase H)
- GALNT6 (polypeptide N-acetylgalactosaminyltransferase 6)
- UQCRH (ubiquinol-cytochrome c reductase hinge protein)
- F5 (coagulation factor V)
- SEMA6A (semaphorin 6A)
- S100P (S100 calcium binding protein P)
- GPX2 (glutathione peroxidase 2)
- DACH1 (dachshund family transcription factor 1)
- CYP1B1 (cytochrome P450 family 1 subfamily B member 1)
- HOXC6 (homeobox C6)
- HSPA1A (heat shock protein family A (Hsp70) member 1A)

Gene list: BRD-K49094915_-666_HEPG2_6.0_h_10.0_um
